Organism: Homo sapiens
Source: Enrichr library LINCS L1000 Chem Pert
Set type: genes differentially expressed after treatment with a drug or compound
Resource: https://clue.io/

Up-regulated or higher (32):
- PTPN21 (protein tyrosine phosphatase non-receptor type 21)
- EEF1D (eukaryotic translation elongation factor 1 delta)
- NRXN2 (neurexin 2)
- CCDC144A (coiled-coil domain containing 144A)
- ARID5B (AT-rich interaction domain 5B)
- SMYD3 (SET and MYND domain containing 3)
- S100A13 (S100 calcium binding protein A13)
- NRP1 (neuropilin 1)
- EAPP (E2F associated phosphoprotein)
- ABCA6 (ATP binding cassette subfamily A member 6)
- MBNL1 (muscleblind like splicing regulator 1)
- NUDT21 (nudix hydrolase 21)
- SOX11 (SRY-box transcription factor 11)
- GABBR1 (gamma-aminobutyric acid type B receptor subunit 1)
- NPRL3 (NPR3 like, GATOR1 complex subunit)
- ATP11B (ATPase phospholipid transporting 11B (putative))
- CLEC16A (C-type lectin domain containing 16A)
- AP3S2 (adaptor related protein complex 3 subunit sigma 2)
- POLD4 (DNA polymerase delta 4, accessory subunit)
- TRAPPC6A (trafficking protein particle complex subunit 6A)
- EZH1 (enhancer of zeste 1 polycomb repressive complex 2 subunit)
- ABCA5 (ATP binding cassette subfamily A member 5)
- AMDHD2 (amidohydrolase domain containing 2)
- PPP1R14B (protein phosphatase 1 regulatory inhibitor subunit 14B)
- GPR161 (G protein-coupled receptor 161)
- PLS1 (plastin 1)
- MTCL1 (microtubule crosslinking factor 1)
- ACSBG1 (acyl-CoA synthetase bubblegum family member 1)
- PSMD9 (proteasome 26S subunit, non-ATPase 9)
- IDS (iduronate 2-sulfatase)
- NOX4 (NADPH oxidase 4)
- NCK2 (NCK adaptor protein 2)

Down-regulated or lower (19):
- ADSL (adenylosuccinate lyase)
- AKT1 (AKT serine/threonine kinase 1)
- APRT (adenine phosphoribosyltransferase)
- CACYBP (calcyclin binding protein)
- CAPZB (capping actin protein of muscle Z-line subunit beta)
- CDKN2D (cyclin dependent kinase inhibitor 2D)
- CHMP6 (charged multivesicular body protein 6)
- CLK4 (CDC like kinase 4)
- FKBP4 (FKBP prolyl isomerase 4)
- ICAM3 (intercellular adhesion molecule 3)
- LHX1 (LIM homeobox 1)
- MRPL19 (mitochondrial ribosomal protein L19)
- NOTCH1 (notch receptor 1)
- PLEKHH3 (pleckstrin homology, MyTH4 and FERM domain containing H3)
- PSMG1 (proteasome assembly chaperone 1)
- QTMAN (queuosine-tRNA mannosyltransferase)
- RBM6 (RNA binding motif protein 6)
- SMNDC1 (survival motor neuron domain containing 1)
- SPTAN1 (spectrin alpha, non-erythrocytic 1)

Gene set: CPC004 VCAP 6H-estradiol cypionate-10.0
